Gene list: Procainamide (hydrochloride)_RKO
Species: Homo sapiens
Database: Harmonizome dataset Tahoe Therapeutics Tahoe 100M Perturbation Atlas
Description: Procainamide (hydrochloride) perturbation in RKO cell line (Tahoe Therapeutics)
Set type: drug perturbation
Association: gene-drug perturbation associations by differential expression of gene following drug perturbation
Measurement: gene expression by RNA-seq

Increased expression (100):
- ZEB1 (zinc finger E-box binding homeobox 1)
- STC1 (stanniocalcin 1)
- GAPDH (glyceraldehyde-3-phosphate dehydrogenase)
- ITGB1 (integrin subunit beta 1)
- STAT1 (signal transducer and activator of transcription 1)
- TXNRD1 (thioredoxin reductase 1)
- AHNAK (AHNAK nucleoprotein)
- USP3 (ubiquitin specific peptidase 3)
- NPM1 (nucleophosmin 1)
- EIF3E (eukaryotic translation initiation factor 3 subunit E)
- STK4 (serine/threonine kinase 4)
- UBR5 (ubiquitin protein ligase E3 component n-recognin 5)
- PTBP2 (polypyrimidine tract binding protein 2)
- RPL23 (ribosomal protein L23)
- YWHAE (tyrosine 3-monooxygenase/tryptophan 5-monooxygenase activation protein epsilon)
- MKI67 (marker of proliferation Ki-67)
- DHX15 (DEAH-box helicase 15)
- ENO1 (enolase 1)
- NCKAP1 (NCK associated protein 1)
- CDK17 (cyclin dependent kinase 17)
- PNISR (PNN interacting serine and arginine rich protein)
- RPL26 (ribosomal protein L26)
- MTAP (methylthioadenosine phosphorylase)
- BZW1 (basic leucine zipper and W2 domains 1)
- PRKDC (protein kinase, DNA-activated, catalytic subunit)
- IMMP2L (inner mitochondrial membrane peptidase subunit 2)
- DHX9 (DExH-box helicase 9)
- FAR1 (fatty acyl-CoA reductase 1)
- HSP90AB1 (heat shock protein 90 alpha family class B member 1)
- RPL17-C18orf32 (RPL17-C18orf32 readthrough)
- ATP13A3 (ATPase 13A3)
- CMSS1 (cms1 ribosomal small subunit homolog)
- FHL2 (four and a half LIM domains 2)
- S100A2 (S100 calcium binding protein A2)
- KIF5B (kinesin family member 5B)
- G2E3 (G2/M-phase specific E3 ubiquitin protein ligase)
- TPX2 (TPX2 microtubule nucleation factor)
- RAD21 (RAD21 cohesin complex component)
- CHD1 (chromodomain helicase DNA binding protein 1)
- VPS13B (vacuolar protein sorting 13 homolog B)
- EIF3H (eukaryotic translation initiation factor 3 subunit H)
- ACTR3 (actin related protein 3)
- FXR1 (FMR1 autosomal homolog 1)
- TEX10 (testis expressed 10)
- PSME4 (proteasome activator subunit 4)
- CTTNBP2NL (CTTNBP2 N-terminal like)
- ZNFX1 (zinc finger NFX1-type containing 1)
- CAPN2 (calpain 2)
- ADAM17 (ADAM metallopeptidase domain 17)
- WDR43 (WD repeat domain 43)
- ZC3H12B (zinc finger CCCH-type containing 12B)
- RPL12 (ribosomal protein L12)
- C2CD2 (C2 calcium dependent domain containing 2)
- CDC73 (cell division cycle 73)
- MTF2 (metal response element binding transcription factor 2)
- RBM39 (RNA binding motif protein 39)
- ECT2 (epithelial cell transforming 2)
- RASA2 (RAS p21 protein activator 2)
- RPL11 (ribosomal protein L11)
- KPNA1 (karyopherin subunit alpha 1)
- MTPN (myotrophin)
- CKAP5 (cytoskeleton associated protein 5)
- PGK1 (phosphoglycerate kinase 1)
- OTUD4 (OTU deubiquitinase 4)
- TOP2A (DNA topoisomerase II alpha)
- RPL21 (ribosomal protein L21)
- SNX9 (sorting nexin 9)
- NAMPT (nicotinamide phosphoribosyltransferase)
- HNRNPM (heterogeneous nuclear ribonucleoprotein M)
- PTPN1 (protein tyrosine phosphatase non-receptor type 1)
- EEF1A1 (eukaryotic translation elongation factor 1 alpha 1)
- YME1L1 (YME1 like 1 ATPase)
- SYNCRIP (synaptotagmin binding cytoplasmic RNA interacting protein)
- TOMM34 (translocase of outer mitochondrial membrane 34)
- YWHAZ (tyrosine 3-monooxygenase/tryptophan 5-monooxygenase activation protein zeta)
- TFPI (tissue factor pathway inhibitor)
- KDM1A (lysine demethylase 1A)
- ECPAS (Ecm29 proteasome adaptor and scaffold)
- PALS2 (protein associated with LIN7 2, MAGUK p55 family member)
- NAA50 (N-alpha-acetyltransferase 50, NatE catalytic subunit)
- H1-4 (H1.4 linker histone, cluster member)
- YWHAB (tyrosine 3-monooxygenase/tryptophan 5-monooxygenase activation protein beta)
- G0S2 (G0/G1 switch 2)
- HNRNPU (heterogeneous nuclear ribonucleoprotein U)
- CAP1 (cyclase associated actin cytoskeleton regulatory protein 1)
- NFKB1 (nuclear factor kappa B subunit 1)
- KAT6A (lysine acetyltransferase 6A)
- SLC35F2 (solute carrier family 35 member F2)
- STAM (signal transducing adaptor molecule)
- B4GALT5 (beta-1,4-galactosyltransferase 5)
- RPL5 (ribosomal protein L5)
- PTCD3 (pentatricopeptide repeat domain 3)
- EIF4G2 (eukaryotic translation initiation factor 4 gamma 2)
- MAP4K5 (mitogen-activated protein kinase kinase kinase kinase 5)
- ABI1 (abl interactor 1)
- RPS2 (ribosomal protein S2)
- USP9X (ubiquitin specific peptidase 9 X-linked)
- ATP6V1H (ATPase H+ transporting V1 subunit H)
- XRCC6 (X-ray repair cross complementing 6)
- FIP1L1 (factor interacting with PAPOLA and CPSF1)

Decreased expression (100):
- HDAC9 (histone deacetylase 9)
- PABPC1 (poly(A) binding protein cytoplasmic 1)
- HSP90B1 (heat shock protein 90 beta family member 1)
- DLC1 (DLC1 Rho GTPase activating protein)
- FRMD6 (FERM domain containing 6)
- ABL2 (ABL proto-oncogene 2, non-receptor tyrosine kinase)
- FLNB (filamin B)
- IARS1 (isoleucyl-tRNA synthetase 1)
- HERC4 (HECT and RLD domain containing E3 ubiquitin protein ligase 4)
- FRMD4A (FERM domain containing 4A)
- TRIO (trio Rho guanine nucleotide exchange factor)
- SEMA3A (semaphorin 3A)
- EEF2 (eukaryotic translation elongation factor 2)
- MMAB (metabolism of cobalamin associated B)
- NAV3 (neuron navigator 3)
- HIVEP2 (HIVEP zinc finger 2)
- ZNF438 (zinc finger protein 438)
- FTL (ferritin light chain)
- RBPJ (recombination signal binding protein for immunoglobulin kappa J region)
- ARHGEF28 (Rho guanine nucleotide exchange factor 28)
- PBX3 (PBX homeobox 3)
- MCTP1 (multiple C2 and transmembrane domain containing 1)
- P4HB (prolyl 4-hydroxylase subunit beta)
- TEAD1 (TEA domain transcription factor 1)
- GOLGA4 (golgin A4)
- ADAMTS6 (ADAM metallopeptidase with thrombospondin type 1 motif 6)
- PDIA3 (protein disulfide isomerase family A member 3)
- SRRM2 (serine/arginine repetitive matrix 2)
- LPP (LIM domain containing preferred translocation partner in lipoma)
- NDRG1 (N-myc downstream regulated 1)
- RAB7A (RAB7A, member RAS oncogene family)
- NABP1 (nucleic acid binding protein 1)
- CALD1 (caldesmon 1)
- BNC2 (basonuclin zinc finger protein 2)
- SAMD4A (sterile alpha motif domain containing 4A)
- FNIP1 (folliculin interacting protein 1)
- GBE1 (1,4-alpha-glucan branching enzyme 1)
- ZBTB20 (zinc finger and BTB domain containing 20)
- HSPA9 (heat shock protein family A (Hsp70) member 9)
- DENND1A (DENN domain containing 1A)
- ZSWIM6 (zinc finger SWIM-type containing 6)
- JMJD1C (jumonji domain containing 1C)
- PCNX4 (pecanex 4)
- KTN1 (kinectin 1)
- CANX (calnexin)
- SUPT3H (SPT3 homolog, SAGA and STAGA complex component)
- SLC38A2 (solute carrier family 38 member 2)
- REV3L (REV3 like, DNA directed polymerase zeta catalytic subunit)
- HSPA5 (heat shock protein family A (Hsp70) member 5)
- EIF4G3 (eukaryotic translation initiation factor 4 gamma 3)
- CUX1 (cut like homeobox 1)
- MTHFD1L (methylenetetrahydrofolate dehydrogenase (NADP+ dependent) 1 like)
- ARIH1 (ariadne RBR E3 ubiquitin protein ligase 1)
- CAST (calpastatin)
- INTS6 (integrator complex subunit 6)
- APLP2 (amyloid beta precursor like protein 2)
- MAPKAP1 (MAPK associated protein 1)
- AKAP9 (A-kinase anchoring protein 9)
- ENO2 (enolase 2)
- P4HA1 (prolyl 4-hydroxylase subunit alpha 1)
- RPL35A (ribosomal protein L35a)
- CALU (calumenin)
- ANKRD17 (ankyrin repeat domain 17)
- MROH1 (maestro heat like repeat family member 1)
- KRR1 (KRR1 small subunit processome component)
- SEC24A (SEC24 homolog A, COPII component)
- SND1 (staphylococcal nuclease and tudor domain containing 1)
- COL27A1 (collagen type XXVII alpha 1 chain)
- KDM4C (lysine demethylase 4C)
- DGKI (diacylglycerol kinase iota)
- RPS6 (ribosomal protein S6)
- AP1AR (adaptor related protein complex 1 associated regulatory protein)
- WSB1 (WD repeat and SOCS box containing 1)
- XPC (XPC complex subunit, DNA damage recognition and repair factor)
- ERCC1 (ERCC excision repair 1, endonuclease non-catalytic subunit)
- HM13 (histocompatibility minor 13)
- SEC16A (SEC16 homolog A, endoplasmic reticulum export factor)
- OSBPL8 (oxysterol binding protein like 8)
- ITPR3 (inositol 1,4,5-trisphosphate receptor type 3)
- CRIM1 (cysteine rich transmembrane BMP regulator 1)
- BTBD9 (BTB domain containing 9)
- LATS2 (large tumor suppressor kinase 2)
- EGR1 (early growth response 1)
- FNDC3B (fibronectin type III domain containing 3B)
- KPNB1 (karyopherin subunit beta 1)
- TTC3 (tetratricopeptide repeat domain 3)
- CREB5 (cAMP responsive element binding protein 5)
- HLA-A (major histocompatibility complex, class I, A)
- ARHGAP22 (Rho GTPase activating protein 22)
- RRBP1 (ribosome binding protein 1)
- PRKCE (protein kinase C epsilon)
- ASAP2 (ArfGAP with SH3 domain, ankyrin repeat and PH domain 2)
- ITPR1 (inositol 1,4,5-trisphosphate receptor type 1)
- ANKIB1 (ankyrin repeat and IBR domain containing 1)
- PPP2CB (protein phosphatase 2 catalytic subunit beta)
- ATP2A2 (ATPase sarcoplasmic/endoplasmic reticulum Ca2+ transporting 2)
- DDAH1 (dimethylarginine dimethylaminohydrolase 1)
- RAD51B (RAD51 paralog B)
- PARD3 (par-3 family cell polarity regulator)
- MTDH (metadherin)
